Pimavanserin
Homo sapiens, Harmonizome dataset DeepCoverMOA Drug Mechanisms of Action

Link: https://pubchem.ncbi.nlm.nih.gov/compound/10071196
Set type: drug perturbation
Association: gene-small molecule associations by differential expression of gene following small molecule perturbation
Measurement: protein expression by mass spectrometry

High expression (99):
HMGCS1, HMGCR, APOB, DISP1, LAPTM4A, FDFT1, TRAPPC6B, IDI1, SQLE, SCD, NCOA4, VAV1, TRPM7, INPP5J, NDFIP1, TMEM59, LGALSL, MSMO1, TAX1BP1, ACSS2, STAB1, HSD17B7, LSS, SC5D, LDLR,
FGFBP1, SCNN1A, TSPAN3, CYP51A1, MVK, STARD4, DHCR7, TTLL4, NBR1, DHCR24, MAP1LC3B2, ITM2C, MID1IP1, LPIN1, ACAT2, YIPF1, S100A14, FAR1, S100A16, FDPS, TMPPE, BMERB1, ABLIM3, PLIN2, OPTN,
NEU1, C1orf50, MVD, BSDC1, KCNN4, B2M, SQSTM1, ANXA6, FADS1, PCSK9, CALCOCO2, LRP10, CTSA, AREG, SIKE1, CLIC3, MYH3, FASN, TNFRSF10D, RNF145, PLPP2, NSDHL, CDKN1C, ELK3, CD63,
SRD5A3, GVINP1, TINAGL1, TPM4, HAS3, MYT1, P2RX4, STMN2, NDUFAB1, LYPD3, PPP1R15A, LIME1, MTRES1, SOX4, TACSTD2, ALPK3, SLC38A2, F2RL1, F2R, DBI, PNPLA2, IFNGR1, CYB5B, ARL6IP1

Low expression (99):
- COL1A1 (collagen type I alpha 1 chain)
- SBSN (suprabasin)
- ASAH1 (N-acylsphingosine amidohydrolase 1)
- H2AC18 (H2A clustered histone 18)
- TMEM179B (transmembrane protein 179B)
- TMSB10 (thymosin beta 10)
- BAIAP2 (BAR/IMD domain containing adaptor protein 2)
- PIP (prolactin induced protein)
- AFG1L (AFG1 like ATPase)
- SSPOP (SCO-spondin, pseudogene)
- DEF8 (differentially expressed in FDCP 8 homolog)
- DOCK4 (dedicator of cytokinesis 4)
- H1-6 (H1.6 linker histone, cluster member)
- AGAP1 (ArfGAP with GTPase domain, ankyrin repeat and PH domain 1)
- PYCR3 (pyrroline-5-carboxylate reductase 3)
- MLLT6 (MLLT6, PHD finger containing)
- ZNF608 (zinc finger protein 608)
- TDRD6 (tudor domain containing 6)
- TTYH3 (tweety family member 3)
- PPT1 (palmitoyl-protein thioesterase 1)
- SPPL3 (signal peptide peptidase like 3)
- ADCY9 (adenylate cyclase 9)
- FER1L5 (fer-1 like family member 5)
- VAMP3 (vesicle associated membrane protein 3)
- EED (embryonic ectoderm development)
- MICOS10 (mitochondrial contact site and cristae organizing system subunit 10)
- CCDC138 (coiled-coil domain containing 138)
- HMCN1 (hemicentin 1)
- EIF3C (eukaryotic translation initiation factor 3 subunit C)
- KLHL2 (kelch like family member 2)
- NPHP1 (nephrocystin 1)
- KLHDC3 (kelch domain containing 3)
- ABTB2 (ankyrin repeat and BTB domain containing 2)
- RCHY1 (ring finger and CHY zinc finger domain containing 1)
- FARP1 (FERM, ARH/RhoGEF and pleckstrin domain protein 1)
- ETAA1 (ETAA1 activator of ATR kinase)
- MT-ND5 (mitochondrially encoded NADH dehydrogenase 5)
- ADSS1 (adenylosuccinate synthase 1)
- TRAM2 (translocation associated membrane protein 2)
- LYRM1 (LYR motif containing 1)
- PDE3B (phosphodiesterase 3B)
- PCGF1 (polycomb group ring finger 1)
- SDHAF3 (succinate dehydrogenase complex assembly factor 3)
- SEMA3B (semaphorin 3B)
- PNKD (PNKD metallo-beta-lactamase domain containing)
- NKAPD1 (NKAP domain containing 1)
- CCN1 (cellular communication network factor 1)
- HROB (homologous recombination factor with OB-fold)
- SNX25 (sorting nexin 25)
- ENOX2 (ecto-NOX disulfide-thiol exchanger 2)
- CLN5 (CLN5 lysosomal BMP synthase)
- PEMT (phosphatidylethanolamine N-methyltransferase)
- FYN (FYN proto-oncogene, Src family tyrosine kinase)
- BCAM (basal cell adhesion molecule (Lutheran blood group))
- TNPO2 (transportin 2)
- USP8 (ubiquitin specific peptidase 8)
- VSIR (V-set immunoregulatory receptor)
- ZNF658 (zinc finger protein 658)
- PEX12 (peroxisomal biogenesis factor 12)
- CPN1 (carboxypeptidase N subunit 1)
- SPIN1 (spindlin 1)
- PES1 (pescadillo ribosomal biogenesis factor 1)
- KLF3 (KLF transcription factor 3)
- SUPT4H1 (SPT4 homolog, DSIF elongation factor subunit)
- ALG12 (ALG12 alpha-1,6-mannosyltransferase)
- ABCB6 (ATP binding cassette subfamily B member 6 (LAN blood group))
- SETD9 (SET domain containing 9)
- NPRL3 (NPR3 like, GATOR1 complex subunit)
- TIPE1 (TNF alpha induced protein 8 like 1)
- KDELR1 (KDEL endoplasmic reticulum protein retention receptor 1)
- METTL8 (methyltransferase 8, tRNA N3-cytidine)
- ADM (adrenomedullin)
- CTNNAL1 (catenin alpha like 1)
- SPIRE1 (spire type actin nucleation factor 1)
- BBS9 (Bardet-Biedl syndrome 9)
- ZDBF2 (zinc finger DBF-type containing 2)
- SPATA33 (spermatogenesis associated 33)
- TPPP (tubulin polymerization promoting protein)
- AKT2 (AKT serine/threonine kinase 2)
- DNAL4 (dynein axonemal light chain 4)
- FSIP2 (fibrous sheath interacting protein 2)
- RASSF2 (Ras association domain family member 2)
- NNT (nicotinamide nucleotide transhydrogenase)
- PPTC7 (protein phosphatase targeting COQ7)
- PIGL (phosphatidylinositol glycan anchor biosynthesis class L)
- NEIL3 (nei like DNA glycosylase 3)
- SLC39A8 (solute carrier family 39 member 8)
- PUSL1 (pseudouridine synthase like 1)
- MIPOL1 (mirror-image polydactyly 1)
- COL7A1 (collagen type VII alpha 1 chain)
- CLIC6 (CLIC family member 6)
- NSUN3 (NOP2/Sun RNA methyltransferase 3)
- STK11IP (serine/threonine kinase 11 interacting protein)
- CFAP58 (cilia and flagella associated protein 58)
- KHK (ketohexokinase)
- PSIP1 (PC4 and SRSF1 interacting protein 1)
- HIF1A (hypoxia inducible factor 1 subunit alpha)
- AGPAT2 (1-acylglycerol-3-phosphate O-acyltransferase 2)
- OGG1 (8-oxoguanine DNA glycosylase)
